# AE-07-IZ32_10uM

Organism: Homo sapiens
Source: Harmonizome dataset NIBR DRUG-seq U2OS MoA Box Gene Expression Profiles
Set type: drug perturbation
Association: gene-drug perturbation associations by differential expression of gene following drug perturbation
Measurement: gene expression by RNA-seq

Dose=10uM, 7-[3,5-difluoro-4-(morpholin-4-ylmethyl)phenyl]-N-[6-[(3S,5R)-3,5-dimethylpiperazin-1-yl]pyridin-3-yl]pyrrolo[2,3-d]pyrimidin-2-amine targeting JAK2 (Novartis, 57820201)

Increased expression (505):
ID3, SQSTM1, ITM2C, ATP6V0B, RPL13A, NPC2, RPL19, SERF2, HDAC5, TIMP1, MS4A15, AKR1A1, GRN, RPL27A, RPLP1, CD63, RPL3, CTSB, AVPI1, RPL23, RPS11, GPX4, RPS19, KISS1, MRPL13,
RPL15, RACK1, OAS1, CITED2, GABARAP, RPLP2, BEX2, CCN2, RPS5, FTH1, LAMTOR4, RPS9, RPL38, GRINA, RPL37, RPL35, MAGED2, RNASEK, RPL26, RPS10, RPL29, SLC25A6, SAA2, TMED3, NDRG1,
RPS21, MCRIP1, CTSA, RPS16, TOM1, GDF15, RPL18, C8orf33, FAU, TM4SF1, UBA52, UBXN1, RPL32, YIPF3, GABARAPL1, MT2A, EGFL7, RPL18A, FBXO32, RPL10A, HIGD2A, EIF3G, TMSB10, RSL24D1, IGFBP7,
RPS18, SAT2, AUP1, HS1BP3, TRMT112, RPS4X, RPL4, RPS27A, GNG11, RXRB, ARPC1B, MAF1, NDUFAF3, C12orf57, SFTPA2, NR4A1, NBDY, YPEL3, RHBDD2, RNF145, RPL28, PPIB, RPS28, LAMTOR2, VAT1,
TMEM208, SELENOP, ALKBH7, NOP10, UNC119, ABTB1, FTL, A2M, CTSD, COPRS, COX4I1, UBXN6, SCAMP3, RPL35A, SEC13, NR4A2, CLPTM1L, RPS25, FBXW5, INSL4, LAMA1, AIG1, AURKAIP1, NUPR1, RPL7A,
CYSTM1, ABHD4, RPL27, SEC14L5, ATP6V0E1, TNFRSF12A, DHRS3, MMP9, CORO1B, WBP2, LY6E, RPL5, RPS23, KRTAP13-2, GUK1, GPR176, ENO3, TOLLIP, TRIP6, RPS24, PTPN18, COX6A1, WIPI2, UBB, DERL1,
COX6B1, ATP6V1F, UBALD2, HSPB3, RPL31, SELENOM, LYPLA2, PFDN5, MPG, SLC3A2, CSNK2B, ITPA, RPL30, GM2A, MFSD12, LTBR, CDK2AP2, RPL22, HEXA, DAD1, RPL34, CDKN1C, IL4I1, ETHE1, SPNS1,
WASF2, ZNF114, GSTO1, DDOST, DYNLRB1, RBM42, ATP6V0D1, RPSA, HBP1, BAX, S100A13, RPS13, NR4A3, GLRX, HLA-E, IGBP1, PEX39, VGF, COPA, AMPD2, SCAND1, EEF1A1, LAMP1, MAFK, COX14,
ZNF90, PSMB8, FOXO1, GET3, RPL14, RNPEPL1, NDUFB4, RPL36AL, CSTB, RPS3, MYL12B, SERINC3, SMIM29, FBXL15, TACR1, P4HTM, GPNMB, CIB1, BBC3, MARK4, HLA-A, MXD4, RPS15, ALG3, RPS8,
DDX41, RPS29, SLC2A3, SLC17A5, COASY, UBC, PROX1, TSC22D4, TMEM53, PRDX5, BLVRB, PHLDA3, RPS27, TLE5, HMG20B, CST3, SLC48A1, MMAB, PLXNA2, NNMT, HMGA1, CST4, LOXL4, PPP1R15A, EEF1D,
FKBP2, HHATL, SPSB3, ID1, ATP6V1E1, ERGIC3, CIAO2B, ACTR1B, KDELR2, GRHPR, VGLL4, FN1, SMOC1, PDLIM5, CACFD1, NDUFA2, RPL36, OXA1L, BEST1, RDH10, RPL12, ACD, HPS1, RPL6, PLA2G15,
GPBAR1, DRC4, BCKDHA, NOP53, BCAP31, PI4K2A, TNNI3, TNIP1, GABARAPL2, TMEM216, LTAP1, HMGXB3, ATP5IF1, MZT2B, TNXB, RPS19BP1, CD1D, PDE10A, CMTM6, RHOF, SLC27A1, SAMD4B, CREB3L4, THRA, B3GAT3,
ANTXR1, RPL9, SSR2, EMC3, SF3B2, FAM89B, CD99, TMEM134, USF2, RAB7A, SLC35B2, CYGB, LIMCH1, EEF1AKMT4, RPS6, TMEM86B, MRNIP, SCAMP2, DDX39B, KCNH8, SGSH, IFT27, ATP6AP1, MANBAL, ERP29,
TMBIM1, WDR45, TNFRSF14, HLA-C, GNS, KIFC3, RNASEH2A, EIF4B, RPLP0, ANG, SPRYD3, SMIM26, TMEM120A, STARD3, EIF3F, SF1, CLEC1B, WIPF2, TIMP2, GMFG, BEX4, CLEC11A, ZFPL1, TMEM45A, TMEM101,
GNPDA1, NOSIP, SOX4, KCNA1, CDIPT, TMEM219, UNC93B1, CHMP1B, NFKB2, ARHGEF28, ECH1, PRKD2, GAB2, CCNI, ZNF219, HHIP, MIEN1, MAFG, STX16, SORT1, RPS7, PDE4B, SYNGR2, TSPYL2, B2M,
SNX17, CORO2B, RFNG, DGAT1, PIK3IP1, OCEL1, SYPL2, KRTDAP, SCYL1, DNASE2, RPS2, SLC39A13, MYL12A, PLCD1, STX5, HDAC9, C1orf56, RANGRF, SH3BP4, OLR1, TPT1, SYF2, KLF3, STX10, ABLIM1,
UCN, CCDC142, CDPF1, KDELR3, ETNK2, SUPT4H1, EFCAB12, TFPT, BLOC1S1, FST, MGAT4B, MICU1, CST2, TOMM20, HSD11B1L, GOLGA7B, CD59, CLK3, OOEP, ISG15, VPS39, COX5B, CNPY2, MAP2K3, PIP4P1,
KDELR1, VPS28, ILK, ZNHIT1, MYO19, IP6K1, AMDHD2, PDGFB, ARHGEF18, SLC25A39, FUCA1, SSR4, INAVA, TLR4, EIF3H, DLGAP4, ETV4, LRP10, CPNE1, EVA1C, BMP4, RPS17, USF3, DOK4, FRMD8,
OTUB1, ATG13, ARRDC2, HMGCL, GPR108, PLPP2, ERV3-1, NATD1, PEPD, PLAC8, SYTL5, DNPEP, EXOC3, IFNGR2, TAPBP, CEBPD, KLHL24, WDR83OS, CBX6, ARFGAP1, AKR1C2, MAST3, TMEM160, LEMD2, HMOX1,
CRIM1, MFSD2B, CARD6, SLC43A1, WASHC2A, PIM3, HACL2, CD79A, IGFBP5, ERCC1, CST1, PSMB4, HSD17B14, PCLO, TMEM127, ANKRD1, SCG5, P4HB, CLPTM1, RABAC1, ESM1, GOLGB1, PEBP1, RNF123, ATP6V1H,
SEC61G, WIPI1, ASAH1, TRIM54, PCNP

Decreased expression (646):
REXO2, RRM2, TPM1, FHL2, NDUFAF8, AP1M2, CENPM, MYEOV, TUBA1B, HNRNPD, DHRS2, COTL1, RBM3, NF2, KRT75, TFDP1, SERPINE1, MTHFD2, TMSB4X, GLS2, EDN2, ATP5MC1, EIF4EBP1, ANXA2, TPI1,
CPA4, LOXL1, PRPF8, SLC25A21, TUBB4B, PDLIM1, EIF6, GPC1, MYH9, CENPX, TIMM13, CCDC85B, NPPB, CLDN4, TUBB2B, S100A10, FOXS1, CCNE1, SDC1, MRPL14, PCLAF, OAZ1, CSE1L, UQCC2, CNN3,
PDXK, HNRNPDL, HNRNPAB, THY1, TBCD, MYBL2, NAP1L4, CALB2, NES, MTHFD1L, JPT1, KRTAP2-3, L1CAM, PDLIM7, MCM7, STMN1, FANCA, ASL, HSP90AB1, FIBCD1, JPT2, CYCS, ECHS1, UBE2C, CHAMP1,
EIF3B, PDZD2, AKIP1, ENO1, HDGF, DCBLD2, TUBB2A, CKAP4, ACTG1, MAB21L4, SRSF2, GINS2, DENR, SDF2L1, SRMS, PSMC3, CHAC1, MPRIP, FKBP9, KRT17, BIRC5, RANBP1, PFDN1, TUBA1C, FJX1,
MICOS10, MARCKSL1, CA12, CCT7, UPP1, POTEF, PTMA, CENPN, DCTPP1, TUBA3C, MTHFD2L, MICALL1, TUBA4A, GPATCH4, PFKP, KCNJ3, KREMEN2, PDLIM2, PCBP4, TIMP3, TAGLN2, MELK, TRIP13, PACSIN3, RNASEH2C,
EPHB2, SFXN2, DNAJC5, DYNLL2, ARFRP1, SERPINH1, PPP1CC, KPNB1, RAN, S100A2, FAM107B, DGCR6L, PLEKHG3, LARP6, POLA2, CNN1, CRELD2, SRSF3, IPO4, NPM3, MCM10, IL31RA, NCS1, MYBBP1A, TUBA1A,
DNAJC9, METTL22, BORCS8, YWHAH, KRT80, SIVA1, MTHFD1, ADORA2B, LSM7, CDC6, RNF187, CRABP2, ITGAE, CCDC85C, MRPL12, SRSF7, ELAVL1, NOP56, TYMS, TUBB, JUN, APOLD1, RCOR3, SRSF9, COL1A1,
TUBB6, AK2, HNRNPU, PPIE, NME1, UROS, WDR4, DBNL, MCAM, KIF11, CIRBP, TNNT1, ATAD3A, DNAJB1, RABL6, CCDC167, POLE4, LFNG, TK1, LCTL, FRMD6, PSMC5, FADD, LINC02762, TUFT1,
TFRC, SACK1D, SUMO2, EDARADD, LMNA, TAGLN, TOP2A, SLC25A10, MCM3, CREB3L1, FOXD1, PKIB, EIF4G2, TAFA5, TGFBI, KRT34, B9D1, PRNP, HYAL2, CTNNAL1, GPX1, MCM4, CNOT9, HNRNPA0, BOP1,
TCP11L1, E2F1, MAP1B, TCF19, CALM2, AUNIP, PPA1, RXYLT1, TUBG1, FSTL3, SPARC, TIMM8B, PHF19, GLIPR2, MICAL2, FTSJ1, SLC12A7, CENPO, HSPD1, PHGDH, CDKN3, UCK2, PSMD3, SUPT16H, PIKFYVE,
GLO1, ESYT1, ACO1, P4HA2, NFATC2IP, ATP5PB, NDUFA13, BABAM2, POLR2D, GLRX3, IFRD2, YWHAQ, FSTL1, CENPV, CAVIN1, SCO2, CDC42EP1, PSPH, BLOC1S6, PBK, MICOS13, CLTCL1, LSM4, CEBPG, MBOAT2,
HAUS8, ANXA8L1, GP6, DTYMK, FBXO5, EIF3C, ANP32B, RHOB, FEN1, SLC1A5, RRP7A, PHLDA2, POLE, MCUB, EIF2S2, MRPS10, C12orf75, EXOSC6, NUDT15, RAB15, ARSI, ELP6, CMSS1, MCM5, RUVBL2,
ENOPH1, AURKB, CDKN2C, ATOX1, HERC2, RTEL1, MCRS1, MTCH1, CRIP2, DYNLL1, PAXX, ZPR1, NT5DC2, STEAP3, CD2BP2, HNRNPA2B1, UBAP2, B4GALNT4, GSTM4, NOL12, UHRF1, FLOT1, PUS1, EMC1, ADGRG1,
CDK1, LDHA, CLIC4, SYTL2, PGAM4, VRK2, CKS1B, CFDP1, KCNG1, UBE2D2, STRA6, SOWAHC, LRRC20, GALE, UNC13D, METTL1, NIT2, ARF3, MYL6, WDR77, ZBTB3, TPST2, SNRNP25, VEGFA, MAGEA4,
SERBP1, PRPF19, BOLA2B, MICALL2, USP39, CDCA4, AMPH, TMEM132A, C19orf25, PKMYT1, SFXN5, EIF2B4, PMM1, GINS1, DENND5A, ASPHD2, SFPQ, CHD1L, TLNRD1, GOPC, CDCA3, HSPB1, NTPCR, C8orf88, PDZD11,
CREB5, DNMT1, KRT15, MMP24, RRP36, ALDH9A1, TRA2B, MRPL20, NR2F6, PRKCA, BLM, CAPN2, STX2, FKBP4, YBX1, WDR1, GABPB1, TGFB2, SDK1, MTLN, FGF1, VOPP1, TUBGCP3, FGF21, DR1,
HDDC2, SMIM7, FLNC, RNF144A, CENPW, TAF6, SCD, TRPC4AP, CDCA5, PFN2, SDC4, MRPS11, ASIC1, TRIO, GPT2, SPSB1, DCBLD1, NUP188, PXMP2, COL16A1, DDAH2, CDC45, CCDC80, ARHGAP10, BAIAP2,
USP5, MPV17, UBE2N, SNX5, CCNA2, POC1A, RHNO1, ARPC5L, BZW2, P3H3, CDCA2, ZWINT, FKBP5, CCDC24, PAICS, LYPD6, SKA2, PPIF, SRP72, ANAPC15, NADSYN1, ZNF467, ANLN, FN3KRP, ADGRB2,
BDH1, EIF2S1, KRT33B, POFUT1, PLCB3, PRIM1, CTSC, RAI1, PSME3, NCAPH2, TSPAN5, CCT5, RUNX1, TRNP1, MEX3C, RAP2B, CHLSN, ERH, INTS7, ACKR3, DYNLT1, SHMT2, POLGARF, SYTL3, HMGB2,
NCBP1, DHX9, PGK1, PPIL1, EIF5, ALDH1B1, LMNB1, SYTL1, USP48, FTSJ3, HRCT1, GTPBP3, PARD6G, RCAN2, SRP9, ELFN2, EEF1A2, ACOT7, PRKDC, ARL4D, DIPK1A, UAP1, SLC33A2, TRAP1, MGAT5B,
PCBD2, TTF2, DPYSL3, ANKRD2, AKR1B1, MAD2L2, SMYD2, APLP1, LDB2, SMIM13, RBFOX2, IER5, C5orf24, SSRP1, PARVB, GEMIN4, PDLIM4, FARP1, PI4KA, CCBE1, CFAP58, KHDRBS1, SEPTIN9, TIMCC, OIP5,
FDFT1, COX20, UBE2F, OVOL2, SLC2A4RG, HSPA5, AURKA, KLHDC4, TIMM50, MUC3B, CHCHD2, SRSF1, SFR1, LRRC37B, PYCR1, C22orf39, BOK, SIN3B, ERCC6L, AK1, DCUN1D4, CARD10, IFT122, STAU1, GTF3A,
ALDH3A2, MLLT11, SH3RF3, B3GALT6, TNFRSF1A, SVIP, POLR2E, ARHGEF39, PRELID1, CPOX, QDPR, TCF15, KIF5B, GALNT17, DOK7, SEPTIN2, TUBGCP2, BCAR1, NDUFB9, CNDP2, NTAN1, PIEZO1, CALM1, NDUFA11, SAC3D1,
TMEM43, TELO2, XPO5, OLFML3, GNB1, RIMS3, ANAPC7, PGP, KIF4A, ABHD17C, HSD17B10, CSDE1, SLC2A1, PGRMC1, POLR3K, CEBPZOS, NME4, LIN7B, PSMD4, MICA, DUT, NMT2, DKK3, SLC6A9, GPD1L,
PPP1R14B, SLC2A8, NASP, XPOT, RTN4, PCDHB16, VHL, GTSE1, BCLAF1, SPTB, CCDC137, ZNF566, PTPRF, MRPS16, PNO1, TRIP11, IGF2BP2, WDR5, DDX46, SMYD3, ANAPC5, SPAG7, NSD2, HNRNPUL2, MIOS,
PSMD2, PSMA1, DNAJB2, ATP5PF, ACBD6, KLF10, NUP155, MMP23B, LGALS1, RFC2, GJD3, SIL1, HOMER3, APTX, THOC6, LMNB2, NXT1, FOSL2, TACC3, RASSF4, SLC7A5

Link: https://pubchem.ncbi.nlm.nih.gov/compound/57820201
